Organism: Rattus norvegicus
Source: Enrichr library DrugMatrix
Set type: genes differentially expressed in rat or human cells and tissues after a compound
Resource: https://ntp.niehs.nih.gov/drugmatrix/

Up-regulated or higher (299):
Foxa2, Timm8a1, Slc22a18, Hsd17b2, Mgst1, Tmem11, Atp5f1c, Nrep, Rps19, Ndufa5, Cops9, Ciapin1, Gc, Ccnt2, Eef1b2, Cdo1, Galnt2, Nrbp2, Prph, F10, Plbd2, Clp1, Amfr, Pabir1, Gchfr,
Dcxr, Son, Lman1, Nit1, Ubl4a, Cpb2, Taldo1, Id3, Fbp1, Rarres2, Rnls, Park7, Hadh, Mrpl27, Itm2c, HSD3B, Tgoln2, Fmo1, Ndufs2, Abhd14b, Spp2, Ivd, CES5, Lamtor2, Mpp1,
Map2k5, Pex19, Gabarap, Echdc2, Tmem50a, Dcn, Bach1, Icam1, Isca2, Smim14, Dnajc3, Cox7b, Idi1, Mat1a, Slc22a1, Aox1, C4bpb, Scp2, Vps29, Timm13, Bri3, Emc3, Farsb, Lgals8, Slc40a1,
Proc, Marchf6, Fbxo9, Cyp2c11, F5, Fh, Selenoi, Prdx4, Sparc, Mpc1, Myadm, Mrps18b, Wbp2, Desi2, Nipsnap1, Lcat, Tmbim6, Atp5mc1, Ddx27, Cideb, Hao2, Hcfc1r1, Akap4, Micos10, Sult1e1,
Sdhb, Copz1, Polr2i, Rida, Psma4, Gadd45gip1, Adhfe1, Atp6v1a, Selenoh, Alb, Serping1, Azgp1, Sar1b, Zfp598, Eci3, Sdf2l1, Mrps16, RT1-Da, Eif2s2, Fabp1, Cyp3a23-3a1, Prelid1, Bcap31, Cyp51, Apcs,
Pts, Tmem176a, Cstb, Nme1, Cd302, Msrb1, Mbl1, Mrps35, Echs1, Cdh17, Prdx1, Atp5f1a, Nme3, Hacl1, Nlgn2, Stat3, Mgat4b, Lrpprc, Rpl32, Pxmp2, LOC679725, Tmem256, Fabp7, Cmbl, C5l1,
Fetub, Srm, Fam162a, Tbca, Sod1, Atp2b1, Mrpl30, Otc, Popdc2, Plg, Smad5, Mcee, Rps10, Pcbp1, Urah, Furin, Sds, Serpind1, Ddx6, Tpt1, Txnip, Luc7l2, Upb1, Slc7a9, Ppp1ca,
Wdr83os, Gne, Kynu, Cxxc5, Rps6, Sdc2, Lamp2, Rpl39, Dnajb9, Serpina3n, Ndufb11, Bckdhb, Cisd1, Stard10, Tm4sf4, Sdf4, Ppp3ca, Mrpl32, Rpl23, Anapc11, Slc25a30, LOC685548, C1qa, Tmem205, Pfdn5,
Cuta, Pxmp4, Serpina3c, Ypel3, Gch1, Klkb1, Eif3a, Lrp6, Fahd2a, Psme1, Rpl12, Ndufb7, Cyb5a, Pigu, Kmt2b, Trappc1, Psma6, Ftcd, Gda, Lamtor4, Naxd, Fgb, SULT1C1, Tars1, Sert1,
Grpel1, Kmo, Gamt, Ang, Manf, Rps17, Macrod1, Higd2a, Ybx3, Wfdc2, Pc, Stmp1, Mrpl41, Churc1, Dnase1l3, Cpne3, Rps3a, Znrf1, Commd5, Fyttd1, Atp5mf, Rps8, Ndufa3, Apoa1, Rpl29,
Fmo3, Rps15, Ccs, Nr2f2, Hsbp1, Itih3, Prkd3, Imp3, Xylb, Stt3b, Pecr, Uqcrh, Aldh6a1, Fth1, Mrpl18, Zfand6, G0s2, Gnmt, Rcl1, Jade1, Rps20, Tmed10, Jagn1, Etf1, Rpl10,
Mrps25, Pacc1, Akr1a1, Ugp2, Slc38a4, Hdip1, Utp3, Slc10a1, Ndufb8, Grhpr, Egfr, Lipc, Ndufb5, Ccl22, Lyve1, Nr1h4, Pfkfb1, RGD1561181, Cpt1a, Pbld1, Snx5, Retsat, Slc2a2, Uqcc2

Down-regulated or lower (301):
Tsc22d1, Bkgd, Fads1, Zfp354a, Enc1, Rab17, Tmed7, Comt, Yipf1, Tmed2, UGT1A6, Smco4, Gstm1, Ghdc, Mtarc2, Scarb1, Prdx2, Irf9, Erlin1, Sult2a1, Abcb6, Gck, Ppp2ca, Dpys, G6pc1,
Ebp, Tmem97, Rrp7a, Hpn, Insig2, Pfdn1, Cxcl12, Prg2, Secisbp2l, Abcc6, Dohh, Tbce, Tubb4b, Sc5d, Bpnt1, Hprt1, Acox1, Mvd, Avpr1a, Msmo1, Cmc1, Ephx1, Actl6a, Canx, Slc25a3,
Rack1, Ubqln1, Slc25a25, Kcna2, Cd14, Jun, Fos, Mif, Atp5f1d, Akr1c14, Mrps5, Adh1c, Fbxo7, Rpl6, Glul, Hspa8, Myh9, Acp2, Diaph1, Acaa2, Mogs, Plin3, Abcc2, P4hb, Psma1,
Atp5mc3, Tmem14c, Aldh3a2, Mrpl15, C4bpa, Dusp3, Srsf11, Prodh2, Cd63, Psmd2, Cops4, Sigmar1, Khk, Nsdhl, Hspe1, Cyp7a1, Eif5, Plpp3, Carhsp1, Fbxw5, Gdi2, Selenop, Cyp2e1, Adi1, Plk2,
Dpyd, Tent2, Stac3, Cp, Vps51, Minpp1, Txn1, Mlycd, Ces1c, Arap1, Btg2, Apoc1, Cycs, Dek, Dstn, Samm50, Maob, Serp1, Hnrnpm, Akr1d1, Ppp1r3c, Acaa1b, Uso1, Hmgcr, Hsd17b10,
Hspa5, Nudt7, Txndc15, Serpina11, Nedd8, Fdft1, LOC120101643, Slc25a20, Gbe1, Hp, Pdia3, Osbpl9, Pemt, Ehhadh, Osgin1, Rbm8a, Pmvk, Pck1, Apoe, Cyp2f4, Igfbp3, Ca3, Acadl, Tprg1l, Phlda3,
Atp5pb, C18h18orf32, Mfsd2a, Ccdc47, Ier2, Cpn1, C10h5orf15, Emc2, RGD1564906, Pon1, Cept1, Slc38a3, Vmp1, Gclc, Ube2l6, Nae1, Prlr, Pgrmc2, Pdk4, Xpo7, Slc6a13, Nqo1, Psmd5, Slc38a2, Crat,
Rtcb, Ldhal1, Ctsh, Tpsb2, Tfrc, Abi1, Fasn, Gjb1, Babam2, Mterf4, Hadhb, Copa, Hikeshi, Napa, Depp1, Cyp3a18, Srd5a1, Banf1, Uox, Tln2, Nr1h3, Snw1, Pgap6, Gstt3, Acly,
Chmp5, Orm1, Pttg1ip, Zfp36, Pnp, Ppif, Tst, Serpina3m, Ugdh, Mdh2, Clk4, Nap1l4, Atf3, Mrps33, Ssr3, Hmgcs1, Cyp2c6, Cd36, Sult1a1, Mrpl28, Lsr, Cxcl1, Serpini2, Ahcy, Tsku,
Pgrmc1, Tm9sf2, Nptxr, RGD1565157, Myd88, Cyp1a2, Urod, Slco2b1, Fads2, Slc22a7, Pccb, A2m, Zfp260, Cox5a, S100a9, Gusb, Apoa5, Pld2, Hrg, Selenbp1, Cxhxorf38, Perp, Pnrc1, Acsl1, Zfp36l1,
Fmo5, Il1rap, Fcna, Pon2, Cyp2c22, Sccpdh, Ibsp, Man2c1, Suclg1, Mgat1, Acta2, Gadd45a, Pdia4, Nfe2l2, Katnbl1, Mtarc1, Slc19a2, Srsf5, Csad, Echdc1, Raly, Glod5, Usp5, Ppp1cb, Pmpca,
Swi5, Csrp1, Cavin3, Rpsa, Macroh2a1, Asgr1, Pgk1, Me1, Asic3, Psmc2, Akr7a3, Shmt2, Gk, Hspb8, Hmga2, Hacd2, Tat, Rpl10a, Acss2, Tacr1, Serpina10, Emc10, Hsd3b7, Acads, Pah,
Psmb7

Gene list: Sparfloxacin-29 mg/kg in Corn Oil-Rat-Liver-5d
